Gene list: CPD001 PC3 24H-clotrimazole-10.0
Species: Homo sapiens
Database: Enrichr library LINCS L1000 Chem Pert
Set type: genes differentially expressed after treatment with a drug or compound
Resource: https://clue.io/

Up-regulated or higher (39):
ABR, ADGRE5, ADH5, ALDH4A1, AMACR, AP3S2, ARSD, ASRGL1, ATP6V0C, ATP9A, B4GALT1, BTF3P11, C2CD5, CA14, CD4, CD80, CDH3, CEP76, COL4A3, CTNNA1, CYP2E1, DRD2, ELOC, FUBP1, GORASP2,
HNRNPH3, IGFBP1, IKBKE, INTS3, MAPKBP1, OPLAH, PPP1R14B, RAB3GAP1, SNCA, TAF6, TALDO1, TANC2, XK, ZNF492

Down-regulated or lower (23):
ZXDB, SPEN, FN1, NR3C2, AURKA, IL17RC, BCAR3, ZXDC, G6PC2, AKR1C1, BEX4, ZWILCH, ZSCAN2, DUT, CD164, BNC2, EPHB2, NR3C1, ZWINT, ZSCAN18, AHSA1, REEP4, NUDT7
